Set: Ouabain (Octahydrate)_NCI-H661
Species: Homo sapiens
Database: Harmonizome dataset Tahoe Therapeutics Tahoe 100M Perturbation Atlas
Description: Ouabain (Octahydrate) perturbation in NCI-H661 cell line (Tahoe Therapeutics)
Set type: drug perturbation
Association: gene-drug perturbation associations by differential expression of gene following drug perturbation
Measurement: gene expression by RNA-seq

Increased expression (100):
TSC22D2, HDAC9, NCKAP1, PICALM, STRN3, OGA, PPP1R12A, HSP90AB1, TAF1D, HYCC2, FUBP1, BRD2, PGAP1, TFRC, SEMA3A, GPCPD1, WDR43, TRA2A, PAPOLA, EIF4G2, AP3B1, PABPC1, H1-0, NPR2, MARCHF6,
ILRUN, HNRNPM, PNISR, SCAF4, ZC3H15, COLEC11, PSMA6, HSPH1, JMJD1C, RHEB, USP25, POLR2B, MKLN1, KDM6A, KIF5B, NUP153, TCF7L2, SRP54, CDC73, LOC102724023, CNOT4, PSPC1, WASL, AZIN1, DHX9,
SIK3, NPTN, ABI1, EIF3A, SBNO1, VAPA, LUC7L3, HIVEP2, CCNL1, MED13L, LMTK2, GPBP1, TRPM7, ADAM9, DDX3Y, MEF2C, DHX15, OGT, ZNF217, BRMS1L, PSME4, SREK1, PUM2, ABI2, UBE2H,
CLTC, SRRM1, ANKRD33B, HBS1L, RTTN, TNKS, FAF1, PPM1B, RAPGEF2, ZFP36, FAM171B, OSBPL9, MBIP, FGFR1OP2, CDC14A, EP300, CDC50A, MAPRE1, LUC7L2, ZC3H11A, XPO6, DDX3X, AHCTF1, HYCC1, USP15

Decreased expression (100):
- IMMP2L (inner mitochondrial membrane peptidase subunit 2)
- COL11A1 (collagen type XI alpha 1 chain)
- CDH6 (cadherin 6)
- VIM (vimentin)
- CTNNA2 (catenin alpha 2)
- HSP90B1 (heat shock protein 90 beta family member 1)
- ERBB4 (erb-b2 receptor tyrosine kinase 4)
- TMSB10 (thymosin beta 10)
- TENM3 (teneurin transmembrane protein 3)
- GAPDH (glyceraldehyde-3-phosphate dehydrogenase)
- CADM2 (cell adhesion molecule 2)
- PCLO (piccolo presynaptic cytomatrix protein)
- ADGRL2 (adhesion G protein-coupled receptor L2)
- RPS16 (ribosomal protein S16)
- UACA (uveal autoantigen with coiled-coil domains and ankyrin repeats)
- RPS12 (ribosomal protein S12)
- PTMA (prothymosin alpha)
- RPL23 (ribosomal protein L23)
- RPLP1 (ribosomal protein lateral stalk subunit P1)
- ACTG1 (actin gamma 1)
- GNAS (GNAS complex locus)
- RPS8 (ribosomal protein S8)
- PHIP (PHIP subunit of CUL4-Ring ligase complex)
- COL5A2 (collagen type V alpha 2 chain)
- MARCKS (myristoylated alanine rich protein kinase C substrate)
- LRRC4C (leucine rich repeat containing 4C)
- CDH10 (cadherin 10)
- RPS6 (ribosomal protein S6)
- GPC3 (glypican 3)
- NUCKS1 (nuclear casein kinase and cyclin dependent kinase substrate 1)
- PGK1 (phosphoglycerate kinase 1)
- RPS19 (ribosomal protein S19)
- PARD3B (par-3 family cell polarity regulator beta)
- NPAS3 (neuronal PAS domain protein 3)
- RPLP0 (ribosomal protein lateral stalk subunit P0)
- YBX1 (Y-box binding protein 1)
- PCDH9 (protocadherin 9)
- NCAM2 (neural cell adhesion molecule 2)
- HSP90AA1 (heat shock protein 90 alpha family class A member 1)
- SIPA1L3 (signal induced proliferation associated 1 like 3)
- RAD51B (RAD51 paralog B)
- USP34 (ubiquitin specific peptidase 34)
- TOP2A (DNA topoisomerase II alpha)
- ROBO1 (roundabout guidance receptor 1)
- NTM (neurotrimin)
- RPL19 (ribosomal protein L19)
- RPS21 (ribosomal protein S21)
- MDK (midkine)
- CALR (calreticulin)
- TPT1 (tumor protein, translationally-controlled 1)
- CENPF (centromere protein F)
- ENO1 (enolase 1)
- SAMD4A (sterile alpha motif domain containing 4A)
- LDHA (lactate dehydrogenase A)
- RPL35A (ribosomal protein L35a)
- CTNNA3 (catenin alpha 3)
- RPL11 (ribosomal protein L11)
- NEBL (nebulette)
- CDH19 (cadherin 19)
- NFKBIA (NFKB inhibitor alpha)
- HCN1 (hyperpolarization activated cyclic nucleotide gated potassium channel 1)
- HS3ST5 (heparan sulfate-glucosamine 3-sulfotransferase 5)
- FAM177A1 (family with sequence similarity 177 member A1)
- ATP5F1B (ATP synthase F1 subunit beta)
- EIF1 (eukaryotic translation initiation factor 1)
- FBXO11 (F-box protein 11)
- RPL26 (ribosomal protein L26)
- BACH2 (BACH transcriptional regulator 2)
- GULP1 (GULP PTB domain containing engulfment adaptor 1)
- UBC (ubiquitin C)
- RPL37A (ribosomal protein L37a)
- CXCL8 (C-X-C motif chemokine ligand 8)
- DDIT4 (DNA damage inducible transcript 4)
- RPL34 (ribosomal protein L34)
- RPL12 (ribosomal protein L12)
- NHSL1 (NHS like 1)
- CITED2 (Cbp/p300 interacting transactivator with ED-rich tail 2)
- ZSWIM6 (zinc finger SWIM-type containing 6)
- PSMA7 (proteasome 20S subunit alpha 7)
- BMPR2 (bone morphogenetic protein receptor type 2)
- RPLP2 (ribosomal protein lateral stalk subunit P2)
- B2M (beta-2-microglobulin)
- P4HB (prolyl 4-hydroxylase subunit beta)
- ZFPM2 (zinc finger protein, FOG family member 2)
- BPTF (bromodomain PHD finger transcription factor)
- ISG15 (ISG15 ubiquitin like modifier)
- LOC112694756 (uncharaterized LOC112694756)
- FST (follistatin)
- AKAP12 (A-kinase anchoring protein 12)
- RPS27A (ribosomal protein S27a)
- RPL30 (ribosomal protein L30)
- CDK6 (cyclin dependent kinase 6)
- URI1 (URI1 prefoldin like chaperone)
- PRELID2 (PRELI domain containing 2)
- S100A10 (S100 calcium binding protein A10)
- TRIO (trio Rho guanine nucleotide exchange factor)
- NACA (nascent polypeptide associated complex subunit alpha)
- PKM (pyruvate kinase M1/2)
- PRR16 (proline rich 16)
- HSPB1 (heat shock protein family B (small) member 1)
